Organism: Homo sapiens
Source: CM4AI KOLF21J CRISPRi Gene Perturbation Atlas, Harmonizome

Up-regulated genes (253):
SMIM43, KCNT1, ACOT1, MESP1, LGI1, ADRM1, DYNAP, OXER1, ATP13A5, PRDM7, TKTL1, ECEL1, TMIE, DUSP9, PGLYRP1, EIF4A1, MAGEA12, MMP21, NFIX, CFI, OCSTAMP, VPS29, MORN3, PTRH1, DEFB131B,
MEPE, HSD17B1, ZKSCAN2, LOC124900192, SLITRK2, SPAAR, CCL15, HOXD1, AKR1B15, FKBP11, VCX3A, SCNN1B, WNT8A, ACADL, CACNA1E, NUDT1, HJV, ADAMTS2, STYX, HMCN2, FBXO21, DNAJC22, WNT9B, HSP90AA1, CD8A,
CCDC42, SIX3, ERVW-1, ABHD1, CCDC17, IHO1, PRODH, CPO, PTCRA, PRRX1, PCDHGA2, B4GALNT2, CSF3, KLF5, DCAF4L1, CFL1, ZNF416, EIF4E1B, SERPINB2, GSC2, BTNL9, INKA1, HAMP, ZBED6, ACSBG2,
CLEC4D, ABHD15, NLRP1, CD6, KLHL35, ANO3, IRX5, MMD2, DUSP29, CEP72, F7, UBA7, CD5, ETV3L, IL17B, TCN1, RBM24, FAM43B, MPO, MUC19, SAC3D1, HBA1, UGT2B4, CH25H, ARPC1A,
KIF27, ZBTB42, SLC2A6, RGPD4, SLC10A5, STOML3, PAK3, CPE, C5orf58, MYL7, NOX1, SLC6A12, S100B, CCNB3, ACTG2, CAND1, TMPRSS15, CLCN7, PFN4, BMP3, BARX2, BKGD, PRAP1, SYT15, F2,
CAPNS2, ICAM1, TMPRSS12, PHF7, PRDM6, RDH16, MSC, CCR8, EPHA4, DMBX1, CD63, IFT38, PSKH2, CYP2E1, YKT6, ANKRD30A, KHDC3L, TIMD4, CHRNA2, FETUB, SI, PATE2, SPATA25, SLC5A4, EDN2,
TMUB2, ZNF436, TGM1, GPR139, MEIS2, PIRT, CLDN24, MMRN2, CD80, OSGIN1, GJA3, GHITM, PCDHGB2, BTG4, AURKAIP1, CLEC4C, CFAP157, LTB, MAB21L4, FCER1G, KCNA7, SLC47A1, CTSK, GPRC6A, RBM38,
NECTIN4, PHOX2A, GOLGA8H, SPMIP7, PRDM13, CX3CR1, GABRG1, HES3, TAS2R4, RGS11, MS4A13, TRPC5OS, ELSPBP1, RYR1, RAB44, BEND3, ACP4, CATSPER3, STAB1, NAA50, PECAM1, MAB21L2, CSAG1, GPRC5D, APOB,
FAM228A, TNFRSF6B, ATP2B2, ATP6V1G3, RNF185, LY6G6C, OAF, IRF8, BRD9, TMEM176B, GPR171, RASD1, CIROZ, ZNF283, SLC6A1, TLR5, KCNH3, CHRM4, SMIM12, STX11, WDR64, DONSON, IL17D, CERKL, ANKRD63,
CCR4, HNF4A, ICAM5, FBXO47, NEU4, SERTM1, SLC22A9, CHRFAM7A, PDZRN4, SLC51B, CYP3A4, PTGDR, PROC, CHRNA10, OBI1, UBE2U, SMIM32, TESK1, ZC2HC1B, TBX3, SCEL, LMX1A, TMEM86A, RGS8, SLC25A41,
ZNF366, SELENOO, IL11RA

Silenced gene: MAP3K20
